Idarubicin-0.625 mg/kg in Saline-Rat-Heart-1d
Rattus norvegicus, Enrichr library DrugMatrix

Set type: genes differentially expressed in rat or human cells and tissues after a compound
Resource: https://ntp.niehs.nih.gov/drugmatrix/

Up-regulated or higher (290):
Abcc1, Acadvl, Acta1, Adamtsl4, Adprhl1, Afg3l2, Akr1a1, Akr1b1, Aldh3a2, Anp32a, Anxa5, Aoc3, Apoo, Arap1, Arhgap21, Atg16l1, Atp5f1d, Atp5mc2, Atp5pb, Bag6, Banf1, Baz1b, Bckdhb, Bola3, Bsg,
Bzw1, Casq1, Casq2, Cavin3, Cbx6, Ccdc47, Ccdc86, Ccnd2, Ccng1, Cd63, Cdv3l1, Cisd1, Ckm, Clic5, Coa5, Cog2, Col4a1, Copb2, Cops4, Cops9, Copz1, Coq7, Cox10, Cox14, Cox18,
Cox5a, Cox6a2, Cox7a2l, Cpd, Crat, Csrp3, Cstb, Ctsd, Decr1, Dennd5a, Depp1, Dhrs7c, Dlc1, Dnaaf9, Dsp, Dus1l, Dync1li2, Echs1, Efnb3, Ehd2, Eif2s1, Eif4a1, Enc1, Etf1, Exosc4,
Fahd2a, Fam111a, Fbh1, Fbxw11, Fbxw5, Fh, Fhl1, Fhl2, Fkbp1a, Flna, Fmc1, Furin, Gadd45a, Gfm1, Gmpr, Gnai1, Gnb1, Golga4, Gpr21, Grpel1, Guk1, Hacd1, Hadhb, Hhatl, Hipk1,
Hipk2, Hmga2, Hprt1, Hrc, Hspb6, Hspb7, Hspb8, Idh3g, Ilk, Immt, Ints13, Iqsec2, Isca1, Itga7, Kat2b, Kcnk3, Kdelr1, Kgd4, Klf9, Klhl41, Lamp1, Lamtor1, Lamtor2, Lamtor3, Ldb3,
Lias, Lix1l, Lmcd1, LOC100125365, Lrp1, Lrrfip2, Lzts2, Macrod1, Maf1, Map2k1, Mat2b, Mbd3, Mbtps1, Mcee, Micos10, Mims1, Mmp15, Mrfap1, Mrps23, Mrps9, Mtch2, Myadm, Mybpc3, Myh9, Mypn,
Nap1l4, Napa, Naxe, Ncdn, Ndufa10l1, Ndufb10, Ndufb8, Nedd4, Ngdn, Nid2, Nit2, Nlgn2, Nnt, Npc2, Npm1, Nrbp2, Nsa2, Ntmt1, Nudt16l1, Optn, Oxa1l, Pacsin3, Paqr6, Pcca, Pdk1,
Pdlim1, Pdlim3, Pdp1, Pdrg1, Penk, Per1, Phlda1, Phlda3, Phospho1, Pitpnb, Pkdcc, Pkp2, Plec, Plpp7, Pmpca, Pnpla2, Poglut3, Pola2, Polr2c, Popdc1, Ppa1, Prdx1, Prdx2, Psma1, Psmb3,
Psmb7, Psmd3, Psme1, Ptgr2, Ptp4a3, Puf60, Rab11a, Rack1, Rangrf, Rbm10, Rbpms, Retsat, Rexo2, RGD1561181, RGD1565889, Rgs5, Rhoa, Rhoc, Rhot1, Rnf10, Rnpep, Rpl10, Rpl10a, Rpl12, Rpl39,
Rpl6, Rps15, Rtn2, Rtn4, Rxrg, S100a1, S100a4, Sae1, Samm50, Scn7a, Septin2, Septin4, Serf2, Serping1, Sert1, Sertad1, Sft2d1, Sh3bgr, Shank3, Slain2, Slc16a1, Slc25a3, Slc25a4, Slc2a4, Slc4a3,
Smad5, Smtn, Smyd2, Snn, Snw1, Spag9, Spink8, Spry1, Srsf11, Strn4, Tceal9, Tcp1, Tgm2, Timp4, Tle5, Tln1, Tmem14c, Tmem223, Tmem50b, Tnnt2, Tns1, Tob2, Tpd52l1, Trap1, Trappc2l,
Trim28, Trim63, Trim72, Tsc22d1, Tst, Ttn, Tuba1b, Txnip, Ube2b, Ubr7, Urgcp, Uso1, Usp28, Wbp2, Zeb1

Down-regulated or lower (310):
Mrps27, C1qbp, Klhl7, Ndufb11, Psmd6, Pdia3, Eif3h, Ndufs6, Bag1, Katnbl1, Prpf19, Gpc1, Cs, Secisbp2l, Clcn1, Plpp3, Lmod2, Selenof, Pabir1, Pnrc1, Atp1b1, Itm2c, Slc4a1ap, Mxd4, Nme2,
Dram2, Ndufs2, Fos, Ndufb5, Stard7, Rpsa, Tspan3, Fabp4, Prph, Slc7a1, Park7, Acadl, Ywhah, Icam1, Rcan2, Snrpb, Prr14, Mrps33, Ppif, Folr1, Egln1, Aldh6a1, Ghdc, Vamp5, Tomm22,
Hypk, Tomm20, Ctbp1, Zc3h15-ps3, Pgrmc2, Cxxc5, C1qc, Ndrg4, Rbm39, Alas1, Sorbs1, Inpp5a, Rbbp7, Pklr, Chpt1, Nfib, Cavin1, Tagln2, Lsm5, Tubb4b, Rpl29, Kmt2b, Ndufa5, Hspa5, Araf,
Sike1, Ddx6, Tnni3, Arl2bp, Mdh2, Pacc1, Tpt1, Cidea, Fam76a, Fez2, Ibsp, Chordc1, Mgat3, Fundc1, Asic3, Actn2, Calm2, Rpl32, Qki, Spop, Cox8b, RT1-Da, Arid2, Myl3, Mrps35,
Rps19, Cav1, Hsbp1, Gtf2h5, Dock9, Tmem65, Rps17, Serpina3c, Babam2, Lum, Gsta2, Son, Mif, Col6a1, Uqcc2, Pole4, Sln, Taldo1, Adsl, Tpm1, Clu, Selenop, Trappc13, Glod4, Rps6,
Cav3, Rnf130, Ankrd13c, Rbm18, Sdhd, Ccl6, Uqcrh, Atp6v1c1, Dnajc8, Zfp469, Plbd2, Nisch, Pgap6, Sod2, Egln3, Pde4dip, Psma6, Btbd1, Cops2, Eef1g, Sypl1, Bzw2, Rbis, Luc7l2, Vim,
Pln, Dlgap2, Acadm, Zfand6, Sdcbp, Cpt1b, S100a16, Psmb4, Akt1, Tmod3, Rps8, Ugp2, Krcc1, Zfp638, Ldhal1, Hibadh, Cul3, Atp5mc1, Ybx1, Lyz2, Rpl35a, Ccni, Acads, Atp5f1a, Ldaf1,
Rps3a, Adora3, Ran, Thada, Urod, Hmgb1, Ier2, Hand1, Tpbg, Adam15, Tceal8, Ndufa3, Kcna2, Ppp1r3c, Mfn2, Ankrd10, Glul, Cox7b, Timm10, Hspa8, Rpp14, Zfp36l1, Swi5, Tubb5, Acta2,
Plod2, Popdc2, Tspan12, Irf2bpl, Txlnb, Larp4b, Clic2, Akap17a, Pofut2, Atp5mf, Mgp, Arf4, Rab11b, Amfr, Sparc, Plcg1, Rab5if, Cr1l, Chchd3, Eef1b2, Bckdk, Tcf4, Hk1, Sparcl1, Lage3,
Ube2l3, Klf4, Uqcrc2, Dusp2, Arl6ip5, Mrps28, Dnajc9, Gbe1, Acot13, Akap4, Rps20, Clta, Slco2b1, Tpm4, Septin9, Cryab, Glod5, Ppp1r18, Plk2, Ybx3, Rpl23, Pon2, Stat3, Mrps5, Rnase4,
Pts, Pecr, LOC690109, Dusp7, Anp32e, Ddit4l, Coq3, Arl8b, Rsad2, Tyrobp, Fam162a, Ndufb7, Csde1, Psmd2, Nudt4, Ubl3, Cd74, Mdh1, Cdc5l, Pcbp1, Prkar1a, Slpi, Pgk1, Chst10, Doc2g,
Rnasek, Vdac3, Tmem134, Phpt1, Mrpl41, Pfdn1, Raly, Psma4, Btf3, Mpc1, Dlat, Vegfb, Faap24, Cltc, Ptpn11, Atp5f1c, Acat1, Pmm2, Nipsnap1, Vdac2, LOC100910973, Acox1, Selenoh, Cdc42, Nop10,
Ppp1cb, Klc1, Alkbh3, Hadh, Mrpl27, Mtmr2, Hnrnpm, Etfb, Tsen34, Bcap31
